Organism: Homo sapiens
Source: Harmonizome dataset LINCS L1000 CMAP Signatures of Differentially Expressed Genes for Small Molecules
Set type: small molecule perturbation
Association: gene-small molecule associations by differential expression of gene following small molecule perturbation
Measurement: gene expression by L1000 assay

Increased expression (65):
1060P11.3 ANXA1 ARID4B ATF1 ATF3 BTG1 CAMK2N1 CCN1 CD44 CD9 CDC42EP3 CHIC2 CLDN3 CLEC2B CPE DDIT3 DNMBP DUSP6 EGR1 EGR2 EGR3 FOSL1 FST GABRP GADD45B
H4C3 HES1 HHEX HK1 HMGCS2 IER2 IER3 IGF1 IGF2BP3 INPP1 JUN JUNB KLF4 KLF6 MAFF MCL1 MTSS1 MYC NR3C1 NR4A2 NRIP1 PHLDA1 PLCB1 PPP1R15A RFTN1
RGCC RND3 RYBP SFRP4 SLC30A1 SORBS2 SOX4 SOX9 TM4SF1 TM4SF4 TRIB1 TUT7 TXNL4B WEE1 XIST

Decreased expression (50):
DDX3Y, CTTN, HBB, DDIT4, AAMDC, STUB1, KLK11, HSPA1A, SELENBP1, TPM1, TFRC, SFN, CASP7, CLNS1A, NDN, IMPA2, SRC, PSMD2, COCH, DHCR7, IGL, ME1, CETN2, SNRNP25, TSPAN13,
EIF1AY, LPL, CYB5A, KDM5D, ADA, CA12, HMGN3, FKBP9, NXN, RPS11, TM7SF2, FOLR1, NPEPL1, KANK2, MLANA, FCGBP, CBR1, LPCAT1, NEAT1, TPM2, DAG1, LAMC1, BLMH, SLC75A1, SEL1L3

Gene list: BRD-U33728988_-666_HEPG2_6.0_h_10.0_um
